# CPD003 MCF7 6H-4-aminosalicylic acid-10.0

Organism: Homo sapiens
Source: Enrichr library LINCS L1000 Chem Pert
Set type: genes differentially expressed after treatment with a drug or compound
Resource: https://clue.io/

Up-regulated or higher (57):
- ACSBG1 (acyl-CoA synthetase bubblegum family member 1)
- ACTG1 (actin gamma 1)
- ACVR1B (activin A receptor type 1B)
- ADGRB1 (adhesion G protein-coupled receptor B1)
- AIPL1 (AIP like 1 HSP90 co-chaperone)
- ALDH6A1 (aldehyde dehydrogenase 6 family member A1)
- ANKRD2 (ankyrin repeat domain 2)
- ANXA11 (annexin A11)
- AOX1 (aldehyde oxidase 1)
- ARG2 (arginase 2)
- ARHGAP25 (Rho GTPase activating protein 25)
- ARID1A (AT-rich interaction domain 1A)
- ARMH3 (armadillo like helical domain containing 3)
- ASMT (acetylserotonin O-methyltransferase)
- BAHD1 (bromo adjacent homology domain containing 1)
- BBS7 (Bardet-Biedl syndrome 7)
- BTK (Bruton tyrosine kinase)
- CASP10 (caspase 10)
- CCL5 (C-C motif chemokine ligand 5)
- CCNF (cyclin F)
- CENPM (centromere protein M)
- CHD7 (chromodomain helicase DNA binding protein 7)
- CIB2 (calcium and integrin binding family member 2)
- CTRB2 (chymotrypsinogen B2)
- CTTN (cortactin)
- CXCR4 (C-X-C motif chemokine receptor 4)
- CYP2A6 (cytochrome P450 family 2 subfamily A member 6)
- CYP4A11 (cytochrome P450 family 4 subfamily A member 11)
- DDX19A (DEAD-box helicase 19A)
- DNAJC2 (DnaJ heat shock protein family (Hsp40) member C2)
- DUSP1 (dual specificity phosphatase 1)
- EDNRB (endothelin receptor type B)
- EEF1G (eukaryotic translation elongation factor 1 gamma)
- EHMT1 (euchromatic histone lysine methyltransferase 1)
- ESRRG (estrogen related receptor gamma)
- FAM135A (family with sequence similarity 135 member A)
- FAM53B (family with sequence similarity 53 member B)
- FGA (fibrinogen alpha chain)
- G3BP1 (G3BP stress granule assembly factor 1)
- GAPDH (glyceraldehyde-3-phosphate dehydrogenase)
- GNAT1 (G protein subunit alpha transducin 1)
- GNG11 (G protein subunit gamma 11)
- GYG2 (glycogenin 2)
- GYS1 (glycogen synthase 1)
- H2BC21 (H2B clustered histone 21)
- MBNL2 (muscleblind like splicing regulator 2)
- MYL9 (myosin light chain 9)
- NUBP2 (NUBP iron-sulfur cluster assembly factor 2, cytosolic)
- PIN1 (peptidylprolyl cis/trans isomerase, NIMA-interacting 1)
- PYGL (glycogen phosphorylase L)
- RALA (RAS like proto-oncogene A)
- SERPINE1 (serpin family E member 1)
- TCTA (T cell leukemia translocation altered)
- TM9SF2 (transmembrane 9 superfamily member 2)
- WASHC4 (WASH complex subunit 4)
- WDR26 (WD repeat domain 26)
- ZNF10 (zinc finger protein 10)

Down-regulated or lower (90):
- CASKIN2 (CASK interacting protein 2)
- APOA1 (apolipoprotein A1)
- CXCL2 (C-X-C motif chemokine ligand 2)
- CLEC1B (C-type lectin domain family 1 member B)
- ADARB1 (adenosine deaminase RNA specific B1)
- CMAS (cytidine monophosphate N-acetylneuraminic acid synthetase)
- AQP1 (aquaporin 1 (Colton blood group))
- SLC38A7 (solute carrier family 38 member 7)
- FCER2 (Fc epsilon receptor II)
- PSORS1C2 (psoriasis susceptibility 1 candidate 2)
- CAD (carbamoyl-phosphate synthetase 2, aspartate transcarbamylase, and dihydroorotase)
- MAPK13 (mitogen-activated protein kinase 13)
- CCHCR1 (coiled-coil alpha-helical rod protein 1)
- PLEKHH3 (pleckstrin homology, MyTH4 and FERM domain containing H3)
- EDA2R (ectodysplasin A2 receptor)
- IL17RC (interleukin 17 receptor C)
- GRK6 (G protein-coupled receptor kinase 6)
- PMS2P5 (PMS1 homolog 2, mismatch repair system component pseudogene 5)
- ALDOA (aldolase, fructose-bisphosphate A)
- ZWILCH (zwilch kinetochore protein)
- REEP4 (receptor accessory protein 4)
- RPL18 (ribosomal protein L18)
- PRX (periaxin)
- HUS1 (HUS1 checkpoint clamp component)
- ZNF83 (zinc finger protein 83)
- DKC1 (dyskerin pseudouridine synthase 1)
- KAT8 (lysine acetyltransferase 8)
- ZNF783 (zinc finger protein 783)
- SERPINB13 (serpin family B member 13)
- COLGALT2 (collagen beta(1-O)galactosyltransferase 2)
- ZNHIT2 (zinc finger HIT-type containing 2)
- DUSP26 (dual specificity phosphatase 26)
- KHSRP (KH-type splicing regulatory protein)
- INPP5D (inositol polyphosphate-5-phosphatase D)
- MVB12B (multivesicular body subunit 12B)
- ALMS1 (ALMS1 centrosome and basal body associated protein)
- TBC1D1 (TBC1 domain family member 1)
- HDGFL3 (HDGF like 3)
- ZNF821 (zinc finger protein 821)
- BICD2 (BICD cargo adaptor 2)
- XK (X-linked Kx blood group antigen, Kell and VPS13A binding protein)
- NRXN3 (neurexin 3)
- ANKRA2 (ankyrin repeat family A member 2)
- LAX1 (lymphocyte transmembrane adaptor 1)
- CPD (carboxypeptidase D)
- ITGA2 (integrin subunit alpha 2)
- ECPAS (Ecm29 proteasome adaptor and scaffold)
- COPZ1 (coat protein complex I subunit zeta 1)
- CUL9 (cullin 9)
- PKLR (pyruvate kinase L/R)
- ZNF79 (zinc finger protein 79)
- LOC644450
- L1CAM (L1 cell adhesion molecule)
- ALDH9A1 (aldehyde dehydrogenase 9 family member A1)
- ZNHIT6 (zinc finger HIT-type containing 6)
- HNRNPF (heterogeneous nuclear ribonucleoprotein F)
- KATNA1 (katanin catalytic subunit A1)
- LLPH (LLP homolog, long-term synaptic facilitation factor)
- NPEPL1 (aminopeptidase like 1)
- RPA1 (replication protein A1)
- LST1 (leukocyte specific transcript 1)
- ADD3 (adducin 3)
- CTTN (cortactin)
- NQO2 (N-ribosyldihydronicotinamide:quinone dehydrogenase 2)
- NUDT7 (nudix hydrolase 7)
- VEGFA (vascular endothelial growth factor A)
- KCNA6 (potassium voltage-gated channel subfamily A member 6)
- HLA-DOA (major histocompatibility complex, class II, DO alpha)
- CYP3A43 (cytochrome P450 family 3 subfamily A member 43)
- HNF4A (hepatocyte nuclear factor 4 alpha)
- TADA3 (transcriptional adaptor 3)
- KIAA0319L (KIAA0319 like)
- KLHL35 (kelch like family member 35)
- ATP2B2 (ATPase plasma membrane Ca2+ transporting 2)
- RREB1 (ras responsive element binding protein 1)
- NR0B2 (nuclear receptor subfamily 0 group B member 2)
- HMOX1 (heme oxygenase 1)
- SOX11 (SRY-box transcription factor 11)
- IDUA (alpha-L-iduronidase)
- TBC1D9B (TBC1 domain family member 9B)
- SMYD3 (SET and MYND domain containing 3)
- POU4F2 (POU class 4 homeobox 2)
- LARP1 (La ribonucleoprotein 1, translational regulator)
- RIMS2 (regulating synaptic membrane exocytosis 2)
- CHL1 (cell adhesion molecule L1 like)
- NR0B1 (nuclear receptor subfamily 0 group B member 1)
- GRB10 (growth factor receptor bound protein 10)
- PPP1R14B (protein phosphatase 1 regulatory inhibitor subunit 14B)
- ITCH (itchy E3 ubiquitin protein ligase)
- SYNRG (synergin gamma)
